Organism: Homo sapiens
Source: Harmonizome dataset LINCS L1000 CMAP Signatures of Differentially Expressed Genes for Small Molecules
Set type: small molecule perturbation
Association: gene-small molecule associations by differential expression of gene following small molecule perturbation
Measurement: gene expression by L1000 assay

Increased expression (16):
- 1060P11.3
- ABAT (4-aminobutyrate aminotransferase)
- AKAP12 (A-kinase anchoring protein 12)
- CPA3 (carboxypeptidase A3)
- DHRS2 (dehydrogenase/reductase 2)
- DUOX2 (dual oxidase 2)
- EPCAM (epithelial cell adhesion molecule)
- GATM (glycine amidinotransferase)
- IGKV4-1 (immunoglobulin kappa variable 4-1)
- IGL (immunoglobulin lambda locus)
- MAGEB2 (MAGE family member B2)
- NRGN (neurogranin)
- SPINT2 (serine peptidase inhibitor, Kunitz type 2)
- SRGN (serglycin)
- STAR (steroidogenic acute regulatory protein)
- TFF3 (trefoil factor 3)

Decreased expression (26):
ACKR3, ARHGAP29, BIRC5, CD44, DLD, DLGAP5, EPB41L2, GNL3, IFITM1, KRT14, KRT17, KTN1, LAMB3, MAD2L1, MAPKAPK2, MFAP5, MTDH, MTERF3, MTHFD2, PBK, PDE4B, RABGGTB, SAMD4A, SEMA3C, TIMM9,
TOP2A

Gene set: BRD-A13188892_doxazosin_PC3_24.0_h_10.0_um
